Pax6 KO mouse GSE45143 sample 3098
Mus musculus, Enrichr library Gene Perturbations from GEO

Study: GSE45143
Set type: genes differentially expressed after knockdown, knockout, mutation or overexpression of the named gene
Resource: http://www.ncbi.nlm.nih.gov/geo/

Up-regulated or higher (319):
Cstb, Serpinh1, Lamp2, Cdc42, Ifitm2, Ca14, Coxfa4, Ca2, Hbb-y, Rpl37a, Cdkn1c, Rbms1, Gm10221, Tagln, Oaz1-ps, Eif3k, Pip4p2, Cox7a2, Myl12a, Ubc, Cox5b, Gpnmb, Slirp, Hspb1, Cldn4,
Gja1, Pltp, Clic1, LOC100044627, Itm2c, Bri3, Etfb, Bdh2, Myrf, Gm10269, Klf6, Rlbp1, Jun, Arpc3, Rps21, Map1lc3b, Stra6, Selenok, Ackr3, Rps20, Atp5f1d, Clu, Arln, H19, Pxn, Calm2,
Clk1, Pgrmc1, Crabp1, Dad1, Ndufb6, Klhdc8b, Fth1, Abhd4, Pnrc1, Mt2, Mgst1, Itgb5, LOC100503721, Tmsb4x, Atp5pf, Tmem88, Cnn2, Ifitm3, Sqstm1, Hexa, Krt8, Gabarapl1, Rsrp1, Igfbp2, Sertad1,
Ndufb7, Igfbp5, Hbb-b1, Cdh1, Cnn3, Gm6788, Slc4a2, Eif1, Nnat, Rplp2, Igfbp3, Chchd10, Meg3, Mlana, Oaz1, Rdh10, Laptm4a, Cd164, Ndufb4c, Ndufs5, Pcp4, Ndufa13, Rps27l, Btg1, Actc1,
Map1lc3a, Myl6, Tma7, Gabarap, Lgals1, Atp6v0e, Cald1, Crybb3, Tsc22d1, Krt18, Fam107b, Ctsl, Plvap, Lamb1, Mcl1, Sdf2, Dynlrb1, Selenow, Rps27rt, Igf2, Tgif1, Crx, Uqcrh, Pdpn, Cox4i1,
Smim14, Mest, Ppp1r15a, Aldh1a1, Anxa5, Selenoh, Gyg1, Hba-x, Fstl1, Atp5mc3, Crygb, Pigp, Atp5f1e, BC094435, Ccng2, Tmem98, Mylpf, Gm5859, Sh3bgrl3, Cryab, Cyba, Rpl22l1, Gpr180, 5830408B19Rik, Cryaa,
Ctsd, Gsta4, Ndufc1, Naca, Selenop, Smdt1, Cox8a, Atp6v1f, Immp1l, Hspe1, Gm5526, Hspa1b, Tyrp1, Errfi1, Snap47, Krt15, Wls, Ctsb, Trpm1, Cryba1, Capns1, Sesn3, Ccnd2, Atp5mf, Prnp,
Rpl32, Tmem256, Srp14, Gm12481, Tspan10, Rpl3, Rps27a, Slc4a5, Rps15a, Bod1, Dynlt1a, Nrep, Rps4l, Akap12, Akr1a1, Ctnnb1, Romo1, Lpar6, Dsp, Foxc1, Lysmd3, Fkbp9, Itga6, Mdk, Eif4a2,
Dct, Abracl, Atf3, Thbs1, Vamp8, Rpl28, Nab2, Nckap1, Irf6, Col2a1, Rbm45, Psap, Npc2, Nrp2, Slc3a2, Tceal9, Magoh, Esrp1, Cd24a, S100a11, Col18a1, Atp5mj, Bcam, Pld3, Ndufa6,
Nfkbia, Efemp1, Anxa1, Pmel, Myl1, Oca2, Gm2710, Cox6b1, Gstp1, B2m, Tyr, Efnb2, F2r, Parm1, Elob, Fgfr2, Hbb-bh1, Ndufa3, Nop10, Cox6c, Crybb1, Lxn, Krt5, B130021B11Rik, LOC100048552,
Anxa2, Appl2, Rpl27, Pdgfc, Lgalsl, Gm8096, Dusp1, Gpx8, F3, Pgam1, D030029J20Rik, Sparc, Dynll1, Rhob, Sec61g, Mitf, Uqcr11, Cryga, Cd81, Calr, Degs1, Tpm4, Sdcbp, Uqcrb, Nr4a1,
Ndufv3, Aldh1a7, Rpl38, Perp, Ftl1, Spg21, Ttr, Rpl35a, Gpx1, Atp6v0c, Maged1, Dctn3, Rpl37rt, Bmp4, Rab5a, Dnajb9, Sdc4, Ddit4, Apoe, Uba52, Tpt1, Gm12191, Rbp1, MARC2, Lonrf1,
Cited2, Cyb5a, Emcn, Tmsb10, Ogn, Higd2a, Slc6a15, Rps29, Rps16-ps2, Ftl2-ps, Aplnr, Rps28, Tceal8, Cst3, Dmxl2, Sat1, Snhg8, Sgk1

Down-regulated or lower (281):
2610319H10Rik, 2900073C17Rik, 9630010G10Rik, Abca5, Ago1, Ahcy, AI314760, Alyref2, Anapc5, Anp32a, Anp32b, Anp32e, Apex1, Arhgdia, Atoh7, Banf1, Birc5, C1qbp, Cadm1, Ccna2, Ccnb1, Ccnb2, Ccnd1, Cct5, Cct7,
Cd59a, Cdc20, Cdca5, Cdca8, Cdk1, Cdk2ap1, Cdt1, Chd7, Ckap2, Ckb, Cks2, Cnbp, Crabp2, Csde1, Csrp2, Ctbp1, Ctnnd1, Ctps1, Cxxc5, Cyp26a1, Dctpp1, Ddx39b, Dek, Dkk3, Dnajc9,
Dpysl2, Eef1b2, Eef1e1, Eef2, Ehmt1, Eif3a, Eif3d, Eif3i, Eif4a1, Eif5a, Elovl5, Eno1b, Erdr1x, Exosc7, Ezh2, Fabp5, Fam98b, Fasn, Fbl, Fbn2, Fbxo5, Fen1, Fgf13, Fgf15, Fkbp3,
Fndc3c1, Foxn4, Fzd5, Gadd45a, Gapdh, Gas5, Gcsh, Gm11847, Gm12508, Gm13430, Gm16374, GM20253, Gm2897, Gm3373, GM3601, Gm4354, Gm5643, Gm8225, Gmnn, H1f10, H2ac23, H2ax, H2az1, H2bc22, H3c2,
H4c3, Hes5, Hes6, Hirip3, Hmga1b, Hmgb2, Hmgb3, Hmgcs1, Hnrnpa0, Hnrnpa1, Hnrnpa3, Hnrnpdl, Hnrnpf, Hnrnpu, Hsp90aa1, Hspd1, Hunk, Id1, Id2, Idh1, Impdh2, Insm1, Ipo5, Irs1, Itm2a,
Jpt2, Kars1, Khdrbs3, Kpna2, Larp4b, Lbr, Ldha, Lig1, Llgl1, LOC100504949, Lsm3, Lyar, Macroh2a1, Mad2l1, Map2k6, Mcm2, Mcm5, Mcm7, Miat, Mir124-2hg, Mki67, Morf4l1-ps1, Mrfap1, Mrpl16, Msh6,
Mthfd2, Myb, Mybbp1a, Mycn, Nap1l1, Nap1l4, Ncaph, Nde1, Ndufa1, Necab2, Nelfa, Neurog2, Nme2, Nop56, Nop58, Npm1, Nr2e1, Nucks1, Nudc, Nudt4, Nutf2, Odc1, Olfm1, Id3, Otub1,
Pabpc1, Pabpc4, Pabpn1, Paics, Paip2, Pbk, Pcbp2, Pclaf, Pcna, Pebp1, Pfn1, Pgk1, Phf5a, Pkm, Plagl1, Plk1, Polr2b, Pou4f2, Ppa1, Ppia, Prc1, Prim1, Prmt1, Prom1, Prpf19,
Psip1, Ptges3, Ptma, Rack1, Ran, Ranbp1, Rasl11b, Rcc2, Reln, Rorb, Rpl10, Rpl10a, Rpl11, Rpl13a, Rpl14, Rpl23, Rpl23a, Rpl36, Rpl4, Rpl7, Rpl7a, Rplp0, Rps14, Rps18-ps6, Rps2,
Rps4x, Rps5, Rps6-ps4, Rps8, Rpsa, Rrm1, Rrm2, Ruvbl2, Scd2, Scg5, Set, Sfrp2, Shisa2, Sinhcaf, Skil, Slc2a1, Slc38a1, Smc4, Snrpd2, Acat2, Sox2, Sqle, Srsf4, Srsf5, Stmn1,
Stoml2, Sulf2, Sumo2, Tbx2, Tcp1, Tdp2, Tenm3, Tfdp1, Tipin, Tkt, Top2a, Trim28, Tuba1a, Tuba1b, Tubb3, Tubb5, U2af1, Ube2c, Ubr5, Uhrf1, Usp1, Vax2, Vsx2, Wfdc1, Rad51,
Ybx1, Ybx3, Ywhae, Zc3hav1l, Zfp422, Zic1
